Organism: Homo sapiens
Source: Harmonizome dataset Tahoe Therapeutics Tahoe 100M Perturbation Atlas
Set type: drug perturbation
Association: gene-drug perturbation associations by differential expression of gene following drug perturbation
Measurement: gene expression by RNA-seq

Increased expression (100):
- MT2A (metallothionein 2A)
- ATP2B1 (ATPase plasma membrane Ca2+ transporting 1)
- SMAD3 (SMAD family member 3)
- HSP90AB1 (heat shock protein 90 alpha family class B member 1)
- TOP1 (DNA topoisomerase I)
- PPP1R15A (protein phosphatase 1 regulatory subunit 15A)
- NPM1 (nucleophosmin 1)
- RACK1 (receptor for activated C kinase 1)
- SVIL (supervillin)
- ITGA2 (integrin subunit alpha 2)
- EEF2 (eukaryotic translation elongation factor 2)
- TMEM156 (transmembrane protein 156)
- HNRNPA2B1 (heterogeneous nuclear ribonucleoprotein A2/B1)
- HNRNPH1 (heterogeneous nuclear ribonucleoprotein H1)
- TPR (translocated promoter region, nuclear basket protein)
- SEPTIN9 (septin 9)
- NAMPT (nicotinamide phosphoribosyltransferase)
- PCBP2 (poly(rC) binding protein 2)
- FLNA (filamin A)
- DDX5 (DEAD-box helicase 5)
- CXCL8 (C-X-C motif chemokine ligand 8)
- PITPNC1 (phosphatidylinositol transfer protein cytoplasmic 1)
- TBC1D8 (TBC1 domain family member 8)
- RPL23 (ribosomal protein L23)
- SON (SON DNA and RNA binding protein)
- EREG (epiregulin)
- PRRC2C (proline rich coiled-coil 2C)
- RBM39 (RNA binding motif protein 39)
- HIF1A (hypoxia inducible factor 1 subunit alpha)
- LOC112694756 (uncharaterized LOC112694756)
- SPTBN1 (spectrin beta, non-erythrocytic 1)
- EMP1 (epithelial membrane protein 1)
- YWHAE (tyrosine 3-monooxygenase/tryptophan 5-monooxygenase activation protein epsilon)
- MCL1 (MCL1 apoptosis regulator, BCL2 family member)
- RNF145 (ring finger protein 145)
- PELO (pelota mRNA surveillance and ribosome rescue factor)
- EIF3A (eukaryotic translation initiation factor 3 subunit A)
- MATR3 (matrin 3)
- DHX15 (DEAH-box helicase 15)
- ZSWIM6 (zinc finger SWIM-type containing 6)
- AKAP12 (A-kinase anchoring protein 12)
- MYH9 (myosin heavy chain 9)
- SMYD3 (SET and MYND domain containing 3)
- PLCB1 (phospholipase C beta 1)
- FHL2 (four and a half LIM domains 2)
- APLP2 (amyloid beta precursor like protein 2)
- PLEC (plectin)
- BICD1 (BICD cargo adaptor 1)
- CTNNB1 (catenin beta 1)
- SMURF2 (SMAD specific E3 ubiquitin protein ligase 2)
- AHR (aryl hydrocarbon receptor)
- SHB (SH2 domain containing adaptor protein B)
- RO60 (Ro60, Y RNA binding protein)
- TPM3 (tropomyosin 3)
- CDH11 (cadherin 11)
- MYO10 (myosin X)
- NFE2L1 (NFE2 like bZIP transcription factor 1)
- NPAS2 (neuronal PAS domain protein 2)
- CAMK1D (calcium/calmodulin dependent protein kinase ID)
- CD44 (CD44 molecule (IN blood group))
- SPRED2 (sprouty related EVH1 domain containing 2)
- FXR1 (FMR1 autosomal homolog 1)
- RAB3GAP1 (RAB3 GTPase activating protein catalytic subunit 1)
- RPS19 (ribosomal protein S19)
- PARP14 (poly(ADP-ribose) polymerase family member 14)
- SOX9 (SRY-box transcription factor 9)
- B4GALT5 (beta-1,4-galactosyltransferase 5)
- NR3C1 (nuclear receptor subfamily 3 group C member 1)
- HSPA8 (heat shock protein family A (Hsp70) member 8)
- RPL3 (ribosomal protein L3)
- MAP3K4 (mitogen-activated protein kinase kinase kinase 4)
- HNRNPU (heterogeneous nuclear ribonucleoprotein U)
- MAP4K4 (mitogen-activated protein kinase kinase kinase kinase 4)
- NHS (NHS actin remodeling regulator)
- SDC2 (syndecan 2)
- YBX1 (Y-box binding protein 1)
- MARCHF6 (membrane associated ring-CH-type finger 6)
- MLPH (melanophilin)
- MACF1 (microtubule actin crosslinking factor 1)
- SLC4A7 (solute carrier family 4 member 7)
- RICTOR (RPTOR independent companion of MTOR complex 2)
- ADAR (adenosine deaminase RNA specific)
- PPFIBP1 (PPFIB scaffold protein 1)
- BASP1 (brain abundant membrane attached signal protein 1)
- NRP1 (neuropilin 1)
- HSPD1 (heat shock protein family D (Hsp60) member 1)
- ITGB1 (integrin subunit beta 1)
- PUM2 (pumilio RNA binding family member 2)
- RPL7 (ribosomal protein L7)
- DHX9 (DExH-box helicase 9)
- WASL (WASP like actin nucleation promoting factor)
- SLTM (SAFB like transcription modulator)
- PDLIM5 (PDZ and LIM domain 5)
- AHNAK (AHNAK nucleoprotein)
- NXN (nucleoredoxin)
- CSDE1 (cold shock domain containing E1)
- CUL3 (cullin 3)
- EIF2AK2 (eukaryotic translation initiation factor 2 alpha kinase 2)
- RPL11 (ribosomal protein L11)
- PCM1 (pericentriolar material 1)

Decreased expression (100):
GBE1, FN1, TRIO, NRG1, MRPS6, GAPDH, P4HB, SLC5A3, SQSTM1, NDRG1, TMEM165, CANX, PLIN2, CADM1, S100A6, PLEKHA5, GPC6, FNDC3B, TNS3, PHLDA1, ZFP36L1, SERPINE2, SCD, CD109, GLIS3,
DST, ANKRD28, LIMCH1, ACTG1, PALLD, RAI14, TMSB10, TMSB4X, P4HA1, SAMD4A, PLOD2, STC2, HERC4, ATP2B4, ENO2, IFI27, TAS2R14, VIM, SOD2, GNAS, INTS6, SLC38A2, RUNX2, FTH1, FRY,
MAP1B, VPS13B, DLG1, HSP90B1, IGFBP3, PCBP3, TENT5A, AOPEP, IRAK3, RTN4, MAP4, SYT1, MAML2, PTMA, LRRFIP1, RANBP17, CYP1B1, PTGR1, CFB, PTPRD, LRRC23, TBC1D22A, HLA-B, THBS1, ARHGAP24,
FBN1, ZBTB20, AEBP2, APBB2, MYO1E, GLUL, ETV6, ITGA1, PDIA3, RPL35A, MBNL2, DNAH5, SSBP2, PRKCA, MYOF, HILPDA, PHLDB2, SEC31A, MICU1, NOVA1, TGFA, SOS1, MUSK, S100A9, RBPJ

Set: BI-3406_SW 900
BI-3406 perturbation in SW 900 cell line (Tahoe Therapeutics)
